# bortezomib GSE8565 mcf7:53

Organism: Homo sapiens
Source: Enrichr library MCF7 Perturbations from GEO
Set type: genes differentially expressed in MCF7 cells after a perturbation
Resource: http://www.ncbi.nlm.nih.gov/geo/

Up-regulated or higher (227):
ABHD3, ADRM1, AHSA1, AKR1B1, AKR1C1, AQP3, ATF4, ATP1B3, AZIN1, BAG3, BCAP31, BEX2, BLOC1S2, BRD2, C1orf52, CACYBP, CAMLG, CCL26, CCNB1IP1, CCT2, CCT4, CCT6A, CD55, CDIPT, CEBPB,
CHCHD2, CHMP5, CHORDC1, CLU, CNIH1, COPS3, CSRP2, CTNNAL1, CYB5R1, DDX47, DEDD2, DNAJA1, DNAJA4, DNAJB1, DNAJC2, DNTTIP2, DRG1, DUSP1, EEF2, EIF1, EIF2A, EIF2B2, EIF3CL, EIF3E, EIF3G,
EIF3H, EIF3I, EIF3L, EIF3M, EIF4A1, EIF5, EPAS1, EPB41L4A-AS1, ERRFI1, EZH2, F2RL1, FTL, FTSJ3, GADD45A, GAS5, GDF15, GLA, GLO1, GLRX2, GLUL, GPRC5A, GPX3, HARS1, HIF1A, HLA-A,
HLA-C, HMOX1, HNRNPA1L2, HSP90AA1, HSP90AB1, HSPA1A, HSPA1B, HSPA5, HSPA6, HSPA8, HSPD1, HSPE1, HSPH1, IARS1, ID3, IER3, IER5, IFRD1, JUN, KIAA1191, KPNA4, KRT16, KRT6A, KRT6B, KRT6C,
LCN2, LDHB, LRRC47, MALAT1, MAP1LC3B, MAPK6, MFSD1, MKNK2, MLLT11, MRPL18, MRPL37, MRPS23, MT-CO1, NACA, NACA4P, NBPF15, NDRG1, NME1-NME2, NONO, NOP58, NSA2, NUDC, NXF1, OAT, ODC1,
OLA1, PARP1, PEA15, PFDN5, PNP, PNPLA8, POMP, PRPS1, PRR13, PSAP, PSMA7, PSMB3, PSMB4, PSMB7, PSMC1, PSMC4, PSMC5, PSMC6, PSMD1, PSMD12, PSMD14, PSMD2, PSMG1, PTGES3, PTGR1,
PTTG1IP, RAE1, RARS1, RB1CC1, RBM34, RGS2, RND3, RNF138, RPF2, RPL10A, RPL11, RPL12, RPL19, RPL24, RPL26, RPL29, RPL3, RPL32, RPL34, RPL35, RPL36, RPL36A, RPL5, RPL8, RPS14P3,
RPS19, RPS20, RPS4X, RPS7, RPS8, RPS9, RTN4, S100P, SAT1, SDCBP, SELENOF, SELENOK, SEPHS2, SERINC1, SERPINH1, SFN, SH3BGR, SLC25A6, SNHG1, SNHG12, SNHG15, SNHG6, SOD1, STIP1, TAX1BP1,
TBCA, TCEAL9, TCP1, TDP2, TM2D2, TOMM20, TPD52L2, TPRKB, TRIB1, TUBA4A, UBB, UBC, UBQLN1, UCHL3, UFD1, UPF3B, USP1, VDAC2, VIM, WASHC2C, YARS1, YBX1, YPEL5, YTHDF2, YWHAG,
ZFAND2A, ZFAS1

Down-regulated or lower (373):
ACTB, AGR2, AGR3, AHCY, AKT1, AMIGO2, AMZ2, ANAPC11, ANP32B, AP2M1, APRT, AREG, ARL6IP1, ARMCX6, ARPC1A, ARPC1B, ARPC3, ASS1, ATIC, ATP5F1A, ATP5F1E, ATP5MC3, ATP5ME, ATP5MF, ATP5MG,
ATP5MJ, ATP5MK, ATP5PB, ATP5PD, ATP6AP1, ATRAID, AURKA, B2M, BAMBI, BANF1, BASP1, BCAS3, BEX3, BOLA3, BRIP1, BRK1, C15orf61, CA12, CALM1, CALM2, CBX1, CBX3, CCND1, CCNI, CD164,
CD24, CDC25B, CDH1, CDK2AP1, CDK4, CDKN3, CELSR2, CEP15, CFL1, CHCHD1, CIAO2A, CLIC1, CLIC3, CMC1, COX5A, COX5B, COX6C, COX7A2, COX7C, COX8A, CRABP2, CRELD2, CRIP2, CRNDE, CSDE1,
CTSD, CUTA, CXXC5, CYC1, CYCS, CYFIP1, CYP1B1, DAD1, DANCR, DBF4, DBI, DCAF6, DCPH1, DCXR, DDR1, DEK, DSTN, DUT, DYNC2I2, DYNLL1, ECHS1, EEF1A2, EEIG2, EID1, EMP2,
EPCAM, ERH, ESRP1, ETFA, FBL, FBP1, FDFT1, FIS1, FKBP3, FTH1, FTH1P5, G6PD, GABARAP, GAPDH, GATA3, GCSHP5, GGCT, GINS1, GLRX5, GNB2, GOLPH3, GPI, GREB1, GTF2IP1, GTF3A,
GTF3C6, H1-0, H2AC19, H2AJ, H2AZ1, H3-3B, H3P6, H4C3, HDGF, HENMT1, HINT1, HMGB1, HMGB2, HMGN1, HMGN2, HMGN3, HNRNPA2B1, HNRNPA3, HNRNPAB, HNRNPK, HSD17B10, HSPB1, HSPB8, IARS2, ID1,
IDH2, IFI30, IFITM3, IGFBP4, IRAK1, IRF2BPL, ISCU, ISOC1, JTB, KRT18, KRT19, KRT8, LAMTOR1, LAMTOR4, LAMTOR5, LAPTM4B, LDHA, LDOC1, LGALS1, LGALS3BP, LSM5, LSM7, LYSET, MAL2, MCM7,
MDH2, MEPCE, MEST, MGST1, MICU2, MIF, MIR1244-3, MLPH, MORF4, MORF4L1, MRFAP1, MRFAP1L1, MRPL3, MRPL36, MRPL51, MRPL57, MT-CO2, MT2A, MTCH2, MTHFD1, MYL12A, MYL12B, MYL6, MZT2A, MZT2B,
NAXE, NDUFA1, NDUFA12, NDUFA13, NDUFA3, NDUFB1, NDUFB2, NDUFS5, NDUFS6, NDUFV2, NEDD8, NFKBIA, NHERF1, NHP2, NPDC1, NPTN, NPY1R, NQO1, NRAS, NRIP1, NUCKS1, OST4, OSTC, PARK7, PBK,
PCBP1, PCLAF, PCNA, PDCD10, PEBP1, PFN1, PFN2, PGAM1, PHB2, PIM3, PKIB, PKM, PLP2, POLR2J, POLR2L, PPA1, PPDPF, PPIA, PPIB, PPIC, PPP1CA, PRC1, PRDX2, PRDX4, PRELID1,
PRMT6, PRR11, PRSS23, PRXL2A, PSME1, PSME2, PSMG2, PTMA, PTMAP5, PTP4A1, PTTG1, RAB1B, RAB25, RACGAP1, RAD51C, RAP2C, RBM3, RBX1, RCN2, RPA3, RPL22L1, RPL36AL, RPL39, RPL4, RPL7L1,
RPN2, RPS2, RPS25, RPS26, RPS27L, RPS29, RPS3, RPS5, RRM2, RXRA, S100A11, S100A14, S100A16, SAC3D1, SAPCD2, SDHAP1, SEH1L, SEMA3C, SEMA4C, SF3B5, SHLD2, SIAH2, SKA2, SLC19A2, SLC25A3,
SLC25A39, SLC25A5, SLC26A2, SLC35A1, SLC39A6, SLC7A5, SMARCD2, SMS, SNHG19, SNRPD1, SNRPD2, SNRPF, SNRPG, SPINT2, SPTSSA, SRP9, SSR4, STARD10, STUB1, SULF2, SUMO2, SYNGR2, SYPL1, TAGLN2, TAX1BP3,
TCEAL3, TCEAL4, TFF1, THOC7, TKT, TMA7, TMBIM4, TMED2, TMEM14A, TMEM14B, TMEM205, TMEM258, TMEM64, TMSB10, TMSB4X, TOB1, TOMM6, TOMM7, TOP2B, TPBG, TPD52L1, TPI1, TPX2, TRIM28, TRIM37,
TRIP13, TRIP6, TRMT5, TSPYL5, TST, TSTD1, TUBA1B, TUBB, TUBG1, TXNL4A, UBE2S, UBL3, UCP2, UNG, UQCR10, UQCRFS1, UQCRQ, USP32P2, XBP1, YWHAZ, ZCRB1, ZNF217, ZNG1A

Study: GSE8565
